Organism: Homo sapiens
Source: Harmonizome dataset Tahoe Therapeutics Tahoe 100M Perturbation Atlas
Set type: drug perturbation
Association: gene-drug perturbation associations by differential expression of gene following drug perturbation
Measurement: gene expression by RNA-seq

Increased expression (100):
- NDUFV2 (NADH:ubiquinone oxidoreductase core subunit V2)
- PUM2 (pumilio RNA binding family member 2)
- CCNL1 (cyclin L1)
- KDM3A (lysine demethylase 3A)
- TXNRD1 (thioredoxin reductase 1)
- NEK7 (NIMA related kinase 7)
- MED13L (mediator complex subunit 13L)
- MARCHF6 (membrane associated ring-CH-type finger 6)
- EIF4A2 (eukaryotic translation initiation factor 4A2)
- PPP2R2A (protein phosphatase 2 regulatory subunit Balpha)
- MGAT4C (MGAT4 family member C)
- OGA (O-GlcNAcase)
- ARHGAP12 (Rho GTPase activating protein 12)
- RBM39 (RNA binding motif protein 39)
- PNISR (PNN interacting serine and arginine rich protein)
- BRWD1 (bromodomain and WD repeat domain containing 1)
- PDE4B (phosphodiesterase 4B)
- QKI (QKI, KH domain containing RNA binding)
- CNOT2 (CCR4-NOT transcription complex subunit 2)
- CPOX (coproporphyrinogen oxidase)
- RYK (receptor like tyrosine kinase)
- USP9X (ubiquitin specific peptidase 9 X-linked)
- PDK4 (pyruvate dehydrogenase kinase 4)
- RICTOR (RPTOR independent companion of MTOR complex 2)
- ZNF292 (zinc finger protein 292)
- HNRNPH1 (heterogeneous nuclear ribonucleoprotein H1)
- DYRK1A (dual specificity tyrosine phosphorylation regulated kinase 1A)
- TFG (trafficking from ER to golgi regulator)
- ADAM17 (ADAM metallopeptidase domain 17)
- KDM6A (lysine demethylase 6A)
- ECT2 (epithelial cell transforming 2)
- THOC1 (THO complex subunit 1)
- CDK17 (cyclin dependent kinase 17)
- BIRC6 (baculoviral IAP repeat containing 6)
- LMO7 (LIM domain 7)
- WDR43 (WD repeat domain 43)
- PPP3R1 (protein phosphatase 3 regulatory subunit B, alpha)
- PER1 (period circadian regulator 1)
- ZEB1 (zinc finger E-box binding homeobox 1)
- MEMO1 (mediator of cell motility 1)
- UBA6 (ubiquitin like modifier activating enzyme 6)
- CEP95 (centrosomal protein 95)
- KLHL24 (kelch like family member 24)
- ATL2 (atlastin GTPase 2)
- TOP2B (DNA topoisomerase II beta)
- ELF2 (E74 like ETS transcription factor 2)
- NCKAP1 (NCK associated protein 1)
- GASK1B (golgi associated kinase 1B)
- BRWD3 (bromodomain and WD repeat domain containing 3)
- NAMPT (nicotinamide phosphoribosyltransferase)
- YTHDC1 (YTH N6-methyladenosine RNA binding protein C1)
- CASC3 (CASC3 exon junction complex subunit)
- PPP1CB (protein phosphatase 1 catalytic subunit beta)
- MLLT10 (MLLT10 histone lysine methyltransferase DOT1L cofactor)
- TRA2A (transformer 2 alpha homolog)
- ORC4 (origin recognition complex subunit 4)
- CHD1 (chromodomain helicase DNA binding protein 1)
- GNAI1 (G protein subunit alpha i1)
- KMT2E (lysine methyltransferase 2E (inactive))
- GPBP1 (GC-rich promoter binding protein 1)
- CEP192 (centrosomal protein 192)
- CNOT4 (CCR4-NOT transcription complex subunit 4)
- PPP4R1 (protein phosphatase 4 regulatory subunit 1)
- CDC73 (cell division cycle 73)
- RBM33 (RNA binding motif protein 33)
- LUC7L3 (LUC7 like 3 pre-mRNA splicing factor)
- RNF145 (ring finger protein 145)
- CDK19 (cyclin dependent kinase 19)
- TNRC6A (trinucleotide repeat containing adaptor 6A)
- USP3 (ubiquitin specific peptidase 3)
- ARID4A (AT-rich interaction domain 4A)
- AFDN (afadin, adherens junction formation factor)
- SUCO (SUN domain containing ossification factor)
- ABI1 (abl interactor 1)
- MKLN1 (muskelin 1)
- CXADR (CXADR cell adhesion molecule)
- PPP6R3 (protein phosphatase 6 regulatory subunit 3)
- PHF3 (PHD finger protein 3)
- WAC (WW domain containing adaptor with coiled-coil)
- EGLN1 (egl-9 family hypoxia inducible factor 1)
- ELP2 (elongator acetyltransferase complex subunit 2)
- HBP1 (HMG-box transcription factor 1)
- RB1CC1 (RB1 inducible coiled-coil 1)
- SQSTM1 (sequestosome 1)
- KMT2C (lysine methyltransferase 2C)
- BTAF1 (B-TFIID TATA-box binding protein associated factor 1)
- DHX15 (DEAH-box helicase 15)
- KPNA1 (karyopherin subunit alpha 1)
- VAPA (VAMP associated protein A)
- RLF (RLF zinc finger)
- USP15 (ubiquitin specific peptidase 15)
- PNN (pinin, desmosome associated protein)
- CAMTA1 (calmodulin binding transcription activator 1)
- RASA2 (RAS p21 protein activator 2)
- ZFAND6 (zinc finger AN1-type containing 6)
- WSB1 (WD repeat and SOCS box containing 1)
- DSCAM (DS cell adhesion molecule)
- LEMD3 (LEM domain containing 3)
- ETNK1 (ethanolamine kinase 1)
- SEC23A (SEC23 homolog A, COPII component)

Decreased expression (100):
VIM, GAPDH, HSP90AA1, NLGN1, SEMA3A, SCD, HSP90AB1, AREG, ACTG1, MMP12, DST, HMGA2, TMSB10, PCDH7, SEMA3C, HSPD1, TPI1, SERPINB2, EHBP1, PTMA, ALDH1A1, SMURF2, DPYD, HSP90B1, UAP1,
EGR1, TUBA1B, PABPC1, MYL12B, RASAL2, CUBN, POTEF, HMGA1, LDHA, ANXA1, PFN1, MAP1B, BIRC3, ROBO2, NAP1L1, PHLDA1, CCN2, TAS2R14, TENM3, CCND1, RAB7A, ERO1A, P4HB, ACTR2, AKAP12,
TMEM123, PITPNC1, CANX, EIF4G1, ENO1, MKI67, CRIM1, SLC38A2, LRRTM4, DLC1, LOC112694756, NEBL, SMC4, MTAP, PRDX1, EIF4G3, RIMS2, RPS6, TEAD1, IFIH1, LRPPRC, LDHB, RPS8, KCNQ5, RPL12,
BPTF, CCT6A, SRGAP1, ADIPOR2, PRKDC, CLDN1, IPO7, ANKRD12, TGM2, BABAM2, PTMS, TPM3, RPLP0, EXOC4, IMMP2L, AGAP1, ERC1, SPATS2, RACK1, RPL23, CCT5, KPNB1, HSPB1, KTN1, TUBB

Gene list: crizotinib_A-427
crizotinib perturbation in A-427 cell line (Tahoe Therapeutics)
